# BA-74-BQ33_0.01uM

Organism: Homo sapiens
Source: Harmonizome dataset NIBR DRUG-seq U2OS MoA Box Gene Expression Profiles
Set type: drug perturbation
Association: gene-drug perturbation associations by differential expression of gene following drug perturbation
Measurement: gene expression by RNA-seq

Dose=0.01uM, Cevoglitazar, PPARgamma Agonists;PPARalpha Agonists targeting PPARA, PPARG (Novartis, 10175076)

Increased expression (14):
TIMP1, CDC20, ARF6, RPS2, PRDX2, S100A6, MRPL13, S100A2, GSTP1, PPP1R14B, MZT2B, NUDC, COX4I1, IFITM3

Decreased expression (12):
FSTL1, HNRNPA2B1, RBM3, ITGAE, ATP5F1E, RRM2, MCM3, RTCB, TMED10, NPM1, PFDN1, TMED5

Link: https://pubchem.ncbi.nlm.nih.gov/compound/10175076
